# CPC016 A549 6H-naringenine-10.0

Organism: Homo sapiens
Source: Enrichr library LINCS L1000 Chem Pert
Set type: genes differentially expressed after treatment with a drug or compound
Resource: https://clue.io/

Up-regulated or higher (155):
MLEC, TJAP1, PGAM1, SHTN1, RBCK1, PDK3, MRM1, IL22RA1, ALOX5AP, SYNRG, DTNA, DBI, ID4, PSMD10, TNFRSF25, APMAP, KNG1, HMGA2, USP15, POU4F2, ACOX1, ACLY, IL13RA1, RREB1, NCR3,
ITPR1, NR0B1, DTX2, PCNA, HACL2, ST8SIA3, NRXN2, COPS7B, KCND3, PPFIBP2, ANKRD12, SEC63, MEIS3P1, CCNE2, IFT81, IDH3B, ACD, UBR7, ATOSB, ASAP2, DCAF11, PPP1CA, TALDO1, ZBTB24, MARS1,
MT1G, KDM4A, ITGB1BP1, PIP4K2A, PRPF18, FASTKD5, PHKA1, MPZL1, TANC2, INPP5B, IDH3A, MAP2K2, LSM14A, NPEPL1, HAVCR1, HSPG2, RTN3, MYCBP2, NR4A2, PPIA, PTPN22, HUNK, TAPBPL, NOS2, PREPL,
KIF17, TBC1D1, KDM5B, LILRB3, CCDC86, JUN, HSPA1L, PLCE1, CRTAP, DDX28, DDX4, SOS2, TCP11L1, REEP4, HUS1, LOC145678, NOX4, RPA1, TM4SF1, P2RY14, ATXN2L, IGHM, CPD, IL16, YIPF1,
LDB1, LMO4, B9D2, HMOX1, CXCR4, RBKS, P2RY2, JPT2, BNIP3, NRIP3, SMC3, MLNR, RELB, HTR5A, TAF4, ITGA2B, NRP1, PRDM5, ADRA1A, EDEM1, NPAS2, TCF12, LRPAP1, FBXO9, REEP5,
GABPB1, PCBD1, KIF22, QKI, HNRNPA3, PRPSAP2, LPCAT4, NUP133, ATF1, IGHMBP2, CDH3, LOX, CEP76, WSB1, PTMA, MTMR7, BRD3OS, NPRL3, NR0B2, ETS1, TBX2, PATJ, IFNW1, SLCO5A1, NBR1,
NEMP1, IFNA14, ITGA5, BLTP2, NEU2

Down-regulated or lower (103):
- BABAM2 (BRISC and BRCA1 A complex member 2)
- GOLPH3L (golgi phosphoprotein 3 like)
- AP1M2 (adaptor related protein complex 1 subunit mu 2)
- BLOC1S1 (biogenesis of lysosomal organelles complex 1 subunit 1)
- ESRP2 (epithelial splicing regulatory protein 2)
- B3GALT1 (beta-1,3-galactosyltransferase 1)
- BNC2 (basonuclin zinc finger protein 2)
- APOC4 (apolipoprotein C4)
- EVA1B (eva-1 homolog B)
- CD86 (CD86 molecule)
- ANKRD36BP2 (ankyrin repeat domain 36B pseudogene 2)
- GPATCH8 (G-patch domain containing 8)
- ARHGAP25 (Rho GTPase activating protein 25)
- PMPCA (peptidase, mitochondrial processing subunit alpha)
- HNRNPH2 (heterogeneous nuclear ribonucleoprotein H2)
- EHMT1 (euchromatic histone lysine methyltransferase 1)
- PVRIG (PVR related immunoglobulin domain containing)
- PLXNA1 (plexin A1)
- EHD1 (EH domain containing 1)
- PUM2 (pumilio RNA binding family member 2)
- BCAT2 (branched chain amino acid transaminase 2)
- DKC1 (dyskerin pseudouridine synthase 1)
- EIF1B (eukaryotic translation initiation factor 1B)
- CHI3L1 (chitinase 3 like 1)
- ADGRE5 (adhesion G protein-coupled receptor E5)
- ABHD5 (abhydrolase domain containing 5, lysophosphatidic acid acyltransferase)
- GABRA4 (gamma-aminobutyric acid type A receptor subunit alpha4)
- HEG1 (heart development protein with EGF like domains 1)
- ABCG1 (ATP binding cassette subfamily G member 1)
- ACAA1 (acetyl-CoA acyltransferase 1)
- GHITM (growth hormone inducible transmembrane protein)
- FMO2 (flavin containing dimethylaniline monoxygenase 2)
- PSMC6 (proteasome 26S subunit, ATPase 6)
- CDKN1C (cyclin dependent kinase inhibitor 1C)
- ASAP3 (ArfGAP with SH3 domain, ankyrin repeat and PH domain 3)
- BRCA2 (BRCA2 DNA repair associated)
- CCDC92 (coiled-coil domain containing 92)
- ASGR2 (asialoglycoprotein receptor 2)
- COL8A1 (collagen type VIII alpha 1 chain)
- BBX (BBX high mobility group box domain containing)
- DOK4 (docking protein 4)
- DNAJC4 (DnaJ heat shock protein family (Hsp40) member C4)
- BRF1 (BRF1 general transcription factor IIIB subunit)
- BAD (BCL2 associated agonist of cell death)
- CNOT6 (CCR4-NOT transcription complex subunit 6)
- DSCR4 (Down syndrome critical region 4)
- CMPK1 (cytidine/uridine monophosphate kinase 1)
- ATF4 (activating transcription factor 4)
- AKR1C1 (aldo-keto reductase family 1 member C1)
- EIF1AX (eukaryotic translation initiation factor 1A X-linked)
- BLK (BLK proto-oncogene, Src family tyrosine kinase)
- DIAPH1 (diaphanous related formin 1)
- HDLBP (high density lipoprotein binding protein)
- ALDH6A1 (aldehyde dehydrogenase 6 family member A1)
- CGREF1 (cell growth regulator with EF-hand domain 1)
- ASMT (acetylserotonin O-methyltransferase)
- CIB2 (calcium and integrin binding family member 2)
- BCAT1 (branched chain amino acid transaminase 1)
- CALM1 (calmodulin 1)
- HHEX (hematopoietically expressed homeobox)
- BLNK (B cell linker)
- AP3S2 (adaptor related protein complex 3 subunit sigma 2)
- ZNF862 (zinc finger protein 862)
- GDI2 (GDP dissociation inhibitor 2)
- GGA1 (golgi associated, gamma adaptin ear containing, ARF binding protein 1)
- B3GAT1 (beta-1,3-glucuronyltransferase 1)
- AMZ2 (archaelysin family metallopeptidase 2)
- GNG11 (G protein subunit gamma 11)
- CTNND1 (catenin delta 1)
- ADGRB3 (adhesion G protein-coupled receptor B3)
- CASP10 (caspase 10)
- ATP2A3 (ATPase sarcoplasmic/endoplasmic reticulum Ca2+ transporting 3)
- CCL5 (C-C motif chemokine ligand 5)
- DHRS2 (dehydrogenase/reductase 2)
- CPNE3 (copine 3)
- HADHB (hydroxyacyl-CoA dehydrogenase trifunctional multienzyme complex subunit beta)
- FUBP1 (far upstream element binding protein 1)
- ESRRA (estrogen related receptor alpha)
- CEP83 (centrosomal protein 83)
- FANCI (FA complementation group I)
- CACNB1 (calcium voltage-gated channel auxiliary subunit beta 1)
- CASP6 (caspase 6)
- ABCC3 (ATP binding cassette subfamily C member 3)
- PNLIPRP2 (pancreatic lipase related protein 2 (gene/pseudogene))
- DLG3 (discs large MAGUK scaffold protein 3)
- HESX1 (HESX homeobox 1)
- TNFRSF4 (TNF receptor superfamily member 4)
- ST3GAL6 (ST3 beta-galactoside alpha-2,3-sialyltransferase 6)
- DNAL4 (dynein axonemal light chain 4)
- RAB27A (RAB27A, member RAS oncogene family)
- ARTN (artemin)
- DNAJC16 (DnaJ heat shock protein family (Hsp40) member C16)
- CRLF2 (cytokine receptor like factor 2)
- CD6 (CD6 molecule)
- DENR (density regulated re-initiation and release factor)
- DEPDC5 (DEP domain containing 5, GATOR1 subcomplex subunit)
- RACK1 (receptor for activated C kinase 1)
- ZNF91 (zinc finger protein 91)
- PRB1 (proline rich protein BstNI subfamily 1)
- BIN1 (bridging integrator 1)
- ERG (ETS transcription factor ERG)
- ATXN7L1 (ataxin 7 like 1)
- CCDC81 (coiled-coil domain containing 81)
